Organism: Homo sapiens
Source: Enrichr library LINCS L1000 Chem Pert
Set type: genes differentially expressed after treatment with a drug or compound
Resource: https://clue.io/

Up-regulated or higher (36):
- VAT1 (vesicle amine transport 1)
- S100P (S100 calcium binding protein P)
- SLC2A3 (solute carrier family 2 member 3)
- SARS1 (seryl-tRNA synthetase 1)
- TRIB3 (tribbles pseudokinase 3)
- PTGES (prostaglandin E synthase)
- VEGFA (vascular endothelial growth factor A)
- YARS1 (tyrosyl-tRNA synthetase 1)
- VDAC1 (voltage dependent anion channel 1)
- CTH (cystathionine gamma-lyase)
- DDIT4 (DNA damage inducible transcript 4)
- XPOT (exportin for tRNA)
- PHGDH (phosphoglycerate dehydrogenase)
- MOCOS (molybdenum cofactor sulfurase)
- ASNS (asparagine synthetase (glutamine-hydrolyzing))
- STC2 (stanniocalcin 2)
- DDIT3 (DNA damage inducible transcript 3)
- KLF6 (KLF transcription factor 6)
- TSC22D3 (TSC22 domain family member 3)
- HLA-DPA1 (major histocompatibility complex, class II, DP alpha 1)
- PSAT1 (phosphoserine aminotransferase 1)
- DDX10 (DEAD-box helicase 10)
- XBP1 (X-box binding protein 1)
- SERPINE1 (serpin family E member 1)
- RRAGD (Ras related GTP binding D)
- CEBPG (CCAAT enhancer binding protein gamma)
- CARS1 (cysteinyl-tRNA synthetase 1)
- CBS (cystathionine beta-synthase)
- WARS1 (tryptophanyl-tRNA synthetase 1)
- HMOX1 (heme oxygenase 1)
- GARS1 (glycyl-tRNA synthetase 1)
- SHMT2 (serine hydroxymethyltransferase 2)
- SAT1 (spermidine/spermine N1-acetyltransferase 1)
- ATF4 (activating transcription factor 4)
- KLF4 (KLF transcription factor 4)
- PCK2 (phosphoenolpyruvate carboxykinase 2, mitochondrial)

Down-regulated or lower (12):
- ATAD2 (ATPase family AAA domain containing 2)
- BHLHE41 (basic helix-loop-helix family member e41)
- CLEC2B (C-type lectin domain family 2 member B)
- COL15A1 (collagen type XV alpha 1 chain)
- COL1A2 (collagen type I alpha 2 chain)
- CTSZ (cathepsin Z)
- KCTD12 (potassium channel tetramerization domain containing 12)
- KIF20A (kinesin family member 20A)
- LOC100505650
- MAP7 (microtubule associated protein 7)
- NFATC3 (nuclear factor of activated T cells 3)
- PPL (periplakin)

Gene list: LJP008 A549 24H-methylstat-10
